Gene list: MST1R knockdown 96h A375
Species: Homo sapiens
Database: Enrichr library L1000 Kinase and GPCR Perturbations
Set type: genes differentially expressed after knockdown, knockout, mutation or overexpression of the named gene
Resource: https://clue.io/

Up-regulated or higher (300):
AAMDC, ABCC5, ADAM2, ADARB1, AGFG2, AGGF1, AKAP9, AKIRIN2-AS1, AMELX, APC2, AQR, ARB2A, ARFGEF2, ARL4D, ARSB, ATP2B3, BAIAP2L2, BBS9, BMP3, BPY2, BRAP, BRD4, BSDC1, C14ORF56, C22orf46P,
CACNA1E, CACNA2D1, CACNB2, CACNG2, CCDC181, CCDC87, CDK5R2, CELF3, CHRNA4, CHRNB4, CHRND, CHRNE, CLDN11, CLTCL1, CMKLR2, CPLANE2, CRISP1, CRYGA, CRYGB, CSF2, CSNK1D, CTIF, CUL4B, CUL7, DAPK2,
DCAF4, DCTN1, DDX27, DHX58, DLGAP4, DLX4, DNAH2, DNAJC4, DNASE1L2, DOCK5, DOT1L, DPYSL4, DRD2, DTNA, DVL2, EDA, EIF3E, ENGASE, ENOX2, EPB41L5, EPCAM, EXOC7, FABP2, FAM224A, FBXL14,
FBXW10B, FBXW4P1, FLJ11292, FLJ13224, FLJ42627, FOXL1, FOXO4, FSHR, GABARAPL3, GALR2, GAS8-AS1, GBX1, GCK, GCNT4, GDAP2, GFM1, GFOD1, GID4, GLP2R, GNAO1, GOLGA8A, GOLGB1, GORASP2, GP6, GPC1,
GPR135, GPR37L1, GPR45, GRIK4, GRIK5, GTPBP1, H2BC13, HCG4, HCN2, HDLBP, HECW1, HESX1, HOXB8, IBA57, IDS, IDUA, IFNA21, IFNW1, IFT38, IFT54, IKZF4, INTS9, IZUMO4, JHY, KCNE1,
KCNJ5, KCNQ1DN, KCNQ4, KCTD13, KDM4A, KIAA0319, KIR3DS1, KLF17P1, KLRC4, KRT12, KRT83, KRTAP2-4, L3MBTL1, LCOR, LINC00574, LINC02249, LOC100272228, LOC100287483, LOC729164, LOC92249, MAGEA8, MAGEB3, MAGEB4, MAML3, MAP1A,
MAP2K5, MAPK11, MAPK4, MAPRE2, MAST2, MAU2, MBL1P, MED12, MEF2D, MFAP3L, MGAT4C, MGAT5, MINAR1, MORC2, MPL, MYO7A, NCDN, NDUFAF5, NEK1, NFRKB, NOP14, NOP14-AS1, NPDC1, NPHP1, NPY4R,
NR5A1, NYX, OMP, ONECUT2, OR3A3, OSBPL2, OSBPL7, P2RX3, PARP6, PCDH11X, PCMTD2, PDE1B, PDZD7, PGPEP1, PHF14, PHF20, PIK3R2, PKD1L1-AS1, PLA2R1, PLCB2, PLCH2, PLXNA3, PMS2P4, POLG, POLR2J4,
PPBPP2, PPME1, PRDM11, PRKACG, PRLH, PRR5, QPCTL, RARS2, RASAL2, RASSF8, RBM34, RECQL5, RELA, REPS1, RFX3, RGS6, RNF25, RNF40, RPL10, RPS19, RSF1, SAA3P, SCAMP1, SCAND2P, SCAPER,
SEC31B, SEMA3D, SGSM2, SHANK2, SIRT5, SLC23A2, SLC24A1, SLC2A4, SLC35E1, SLC4A5, SLC9A3, SLC9A5, SNAPC4, SNX1, SP3P, SPAG8, SPATA31C2, SPATA6L, SPICE1, SQOR, SREK1IP1, SSBP1, ST8SIA3, SUGP1, SUN1,
SUPT5H, SYF2, TACR1, TAOK3, TAS2R14, TAS2R7, TBC1D2B, TBC1D30, TCP11L1, TEX12, TLX2, TMEM144, TMEM74B, TNFRSF13B, TNPO2, TRGV5, TRIM3, TRIM33, TRPC5, TSC2, TTC38, TTLL3, TTLL5, ULK4, URB1,
USP34, VEZT, VPS13C, WDTC1, WIZ, WSCD2, XIAP, XRCC1, ZBTB22, ZFR2, ZNF222, ZNF224, ZNF225, ZNF3, ZNF44, ZNF446, ZNF473, ZNF550, ZNF576, ZNF614, ZNF695, ZNF75D, ZSCAN2, ZSWIM1, ZXDB

Down-regulated or lower (300):
PRPF31, CHAF1A, FLT3LG, PSMA2, ABCB8, DOLPP1, TFDP1, TRADD, ABCD2, ADAM10, TMEM151B, CDK10, SNTB2, ZNF197, PDS5B, SHMT1, NCKIPSD, DR1, FOXJ2, AGTPBP1, IKZF2, LDHB, KIAA0485, ASMTL-AS1, SEMA4G,
CNPPD1, MASP1, MAS1, KRT35, NKX6-1, DUS2, ADCY10, OR2B6, ACE, ADAM5, CYP2A7P1, STUB1, SEMA4F, DEPDC1, DDX28, KANK1, IP6K1, CRYBA1, MBD3, GTF2A2, LMAN2L, LSM12, LBR, PPP1R3A, KPNA1,
ROR2, THOP1, AQP7, C1QBP, RHBDD3, GUCA1B, PFN1, NOL12, NUP88, DNM1, GINS3, PTGES3, CCHCR1, LRIG1, LRP5, BTN2A3P, PFDN1, PCDHB3, TBX6, HNRNPU, PTPRJ, MRPS7, LSM7, CDCA3, DLK2,
ABCC6, DNAJC11, RPS29, CNTLN, PRKG2, HJURP, C14orf93, TAF5, NEK2, ZNF507, GRM7, KCTD2, ZKSCAN3, UBE2D2, ZP2, KAT8, KIF5A, CDC23, RMI1, TSSC4, CNBP, KIF15, PRKN, CYCS, ZFP30,
LIMD1, HTR3B, GLRA1, PLA2G3, RBMY2FP, FANCA, RAB3D, ERCC8, GTSE1, UCP3, CDC25C, HTR1E, VAC14, OPRM1, ADAM18, CDC14A, CRYBB2, SLC9D1, ZFP37, CBFB, GRTP1, MYF6, PRO2012, TNFSF14, PPP2CA,
KIF18B, TPM1, OR2H2, ANXA2, PDSS1, MTHFR, ARHGEF11, PKNOX2, NPY2R, EMC1, PHLPP2, RND1, GEMIN2, TIAL1, SLC38A12, TIMELESS, OR5I1, CREBBP, BIRC5, KCNC4, NHEJ1, TSPAN9, DTYMK, KAZALD1, ARAF,
SCNN1B, CABP1, ARK2N, RPL30, KCNQ3, BLVRA, CHRNB3, MAN1A2, ARR3, EMC9, RYK, KALRN, NOL10, PLA2G2E, SFMBT1, ZNF208, ZNF132, DEF8, LARP4, OAZ3, TYRO3, GNL3LP1, TMEM94, PIGO, NMRK2,
AGPS, ZBTB7B, MT2A, SAP30, SUMO2, OR1A1, ARF6, CTPS2, MYCNOS, ADGRE3, NAA16, FGF23, GLRX3, CDC27, MXD3, FGD1, LINC00474, TMEM209, FOXD2, STK24, PKD2L1, GIN1, KIF22, EXOSC2, STX2,
ARMC8, ABI2, DOC2A, DALRD3, CEP43, JPT2, BRF1, TAS2R13, PRY, LPAR3, KRT37, COIL, SLC17A1, MLLT10, B3GALT5, CCR8, PLK4, SPTLC1, PCDHB11, PCDHGA11, PHTF2, TAAR3P, ATP6V0A2, NOL9, FBXL8,
SOX14, ALG12, MAP3K14, NEUROD4, NCBP1, RAD51, PLCH1, RALB, EXOG, STARD8, CENPA, NASP, ERCC6L, ARL3, IPO5, GMEB1, TOMM22, LLPH, CHAF1B, CACNB1, BUB1, EMC8, COX11, CDC6, COX10,
GLE1, ZNF286A, SMO, TARBP2, WNT2B, KCNK7, KANK3, SMARCD1, SLCO1A2, CLEC1A, MYH15, BORA, DSCC1, EYA3, H3C6, ACOT7, ZNF484, HLA-DRB6, RPS14, KRT38, TAS2R4, ING1, PPP2R5A, CCDC33, OR10C1,
CDKN2D, ZFP2, OR7E24, MAP3K12, EPB41, SUV39H1, CWF19L1, RPL3L, CRADD, MVD, PAX2, COQ3, NDUFS4, PDLIM3, POLQ, ESRRB, FAM234B, TUBA8, SLC35D2, ABRAXAS2, NRF1, NUDT6, SLC5A4, NIPSNAP1, LIM2
